Organism: Homo sapiens
Source: Harmonizome dataset LINCS L1000 CMAP Chemical Perturbation Consensus Signatures
Set type: small molecule perturbation
Association: gene-small molecule associations by differential expression of gene following small molecule perturbation
Measurement: gene expression by L1000 assay

Increased expression (11):
- NUDT9 (nudix hydrolase 9)
- CRYGB (crystallin gamma B)
- PRMT5 (protein arginine methyltransferase 5)
- OR7A5 (olfactory receptor family 7 subfamily A member 5)
- SLC2A5 (solute carrier family 2 member 5)
- ZBTB44 (zinc finger and BTB domain containing 44)
- MSH2 (mutS homolog 2)
- KIF5A (kinesin family member 5A)
- LILRB4 (leukocyte immunoglobulin like receptor B4)
- BMP15 (bone morphogenetic protein 15)
- TFCP2 (transcription factor CP2)

Decreased expression (10):
NVL DEGS1 VPS28 SPRED2 PRG2 AGFG2 IGF2BP1 TP53I11 STUB1 BPI

Gene set: BRD-K64882872
